Gene list: GPX2
Species: Homo sapiens
Database: Harmonizome dataset LINCS L1000 CMAP CRISPR Knockout Consensus Signatures
Description: glutathione peroxidase 2. This gene is a member of the glutathione peroxidase family and encodes a selenium-dependent glutathione peroxidase that is one of two isoenzymes responsible for the majority of the glutathione-dependent hydrogen peroxide-reducing activity in the epithelium of the gastrointestinal tract. The protein encoded by this locus contains a selenocysteine (Sec) residue encoded by the UGA codon, which normally signals translation termination. Alternatively spliced transcript variants have been described. [provided by RefSeq, Feb 2012] (NCBI Entrez Gene Database, 2877)
Link: https://ncbi.nlm.nih.gov/gene/2877
Set type: gene perturbation
Association: gene-gene associations by differential expression of gene A following perturbation of gene B
Measurement: gene expression by L1000 assay

Increased expression (250):
LTF, CSTA, RPS4Y1, S100A8, TTN, EIF1AY, KRT19, MYBPC1, ACTA1, S100A7, KDM5D, FABP7, S100A9, KRT13, IL1RN, KRT6A, FXYD3, KRT5, LY6D, TNNC1, MYL1, TACSTD2, SLN, EMP1, GABRP,
TNNC2, POSTN, TNNT1, S100P, CLCA4, SPRR1B, CRYAB, PI3, KLHL41, GLUL, MYL2, TCN1, ACTN2, YBX3, NAMPT, SERPINB2, S100A14, CKM, SPRR3, RARRES1, MYOT, TPM3, MB, CD59, SERPINB3,
ACTC1, COQ8A, KRT6B, SERPINB1, MMP12, CEACAM5, KRT15, GPRC5A, LXN, RHCG, MYH2, CA2, CSRP3, AQP3, MMP7, CA12, ALDH3A1, TNFSF10, HSPB8, SPINK5, S100A2, TRIP6, ASNS, CRYBG1, TGM2,
ALDH1A1, HBD, CEACAM6, PLCB1, LGR5, GJA1, MYL11, CEACAM1, SCD5, ATF3, IKBKE, MYB, RGCC, TNNI1, IFITM1, IRF6, DES, MYOZ1, DSG3, CRNN, KRT14, C1S, VSNL1, ATP2A1, SLC4A1,
TSPAN6, PKP1, CEACAM7, SMPX, SERPINA3, CHP1, IFI27, TSPAN1, SH3BGR, HOPX, SLC15A2, TRAF3IP2, SERPINB5, PIP5K1B, ARPP19, KRT16, CRCT1, KRT17, LYPD3, NUSAP1, CLCA2, TNNI2, CXCL8, RIOK3, ETHE1,
DDX3Y, TSPAN7, SCGB1A1, IL1R2, TMPRSS11D, RAB25, TM4SF1, ZNF106, MEF2C, SPRR1A, SNAP25, COX7A1, CHI3L2, FMOD, SMAGP, SLC2A3, SPRR2B, TMPRSS11E, PTPRO, FGF9, TPPP3, NCK1, RCAN1, SCEL, MME,
DRC9, TRIM16, TCAP, H2BC12, SERPINB4, MREG, STAM, CYP3A5, CYB5A, EHF, HSPB6, SELENOP, DUSP5, ECM1, ZNF185, BLVRB, CASP10, NEBL, FERMT1, PDZK1IP1, ATP2A2, CLDN7, LCN2, COG5, LGALS13,
TMEM100, ITGA6, MYL3, MALL, TRIM29, PYGM, ATP1A2, DLD, CSRP2, MYOZ2, AKR1B10, AHSP, PLBD1, FABP5, ADM, GALNT3, PERP, TSPAN8, BBOX1, MSMO1, DCK, MT1G, NME4, NUPR1, HSPB7,
YWHAH, NES, CH25H, ITGAM, CETN2, PAMR1, BEX1, TPM4, BMAL2, NMD3, TLCD3A, ZNF277, ADH7, CHI3L1, KRT1, CLIC5, MSMB, UQCRC2, MYH3, ANXA2P2, KPNA4, ID3, PGD, SH3YL1, COPS2,
COX6A2, TCTN2, MT1X, SIAH2, RAPGEFL1, SIK1, TMOD3, CD177, P3H2, DNAJB9, RND3, OLFM4, CHMP1B, SPARCL1, MED22, FOSL2, MYF6, CA3, ACTA2, DSC2, GCNT3, TIMM9, EFEMP1, GPX3, CPA3

Decreased expression (249):
SMC1A PPP1R13B XIC AMIGO2 GNG11 HOXC6 ENPP1 PLAAT3 ESR1 BRD4 CLGN GOLGA8A CPS1 BRD2 CPE DPYSL3 PRKACB SLC20A1 ACOT9 IKZF1 CXCL9 SLC38A1 DNAJA3 ZNF160 HAUS2
ADIRF PDPK1 RB1 HOXD1 DEGS1 ZNF91 SORL1 NHS NOTCH2NLA SLC39A8 ARHGAP29 ZNF721 TBL1X ACKR3 ZCCHC24 SC5D PDE10A SLCO3A1 UBA1 SRM SKAP2 MAGEA3 CDH11 DDX42 ARNT2
WWC3 LRP8 NBPF10 LOXL2 KRAS RGS5 MBL2 PTGIS NUAK1 MFAP3L ADGRG6 CPT1A PRR11 PDGFRL TNS3 TTLL7 COMP CEBPA IGF2BP3 NAV2 WT1 SUPV3L1 CDCA4 CBS TARDBP
NVL ASRGL1 PLXNC1 FBXW12 POGLUT2 WIPF1 PPIB PSMD2 CADM1 INSR ADCY9 COL10A1 FAM120A NUP210 L1CAM BCHE SCAND1 SCUBE2 BBX VCAM1 IPO9 SGCE ANO1 MPRIP COL18A1
MTUS1 RUNX3 RGS16 LAMP5 TOX3 ZNF589 LAPTM4B IARS2 AKR7A2 USP9X EPB41L4B PEG10 SGK1 HOXC10 IRX5 TNFSF4 MMD PAX5 PDE1A ATP2A3 PAGE1 CDR2L HYOU1 ATP8B1 GUSB
PHF20 RAB29 CPNE1 SKIC2 HAL ZNF148 GUCY1A1 CRIP2 SMARCA1 IL7R DIP2A VAMP1 SNAPC4 HNRNPD EIF1AX MYBL1 GTSE1 BPHL DHRS2 THAP11 CDK13 PPIF RAP2A KMT5B BANP
GSTM3 CCL5 C21orf91 MPDZ ANKRD11 PAEP JADE2 ZCCHC14 CCNL2 PRRC2A CALD1 C9 SFXN3 JADE3 ITGAV TGIF2 PRRC2C LEPROT PLLP CHD4 PLK1 FBP1 MMP2 TMEM106C LTBP2
SNAI2 GUSBP3 IRS1 PIK3CD WSB1 CRYBG3 PDGFC MYH11 TFAP2C TXNDC9 CRP MNT C7 HNRNPA1 STK10 HAMP GNA11 USP22 GSS SNX7 RBBP7 VPS35 AMDHD2 PLXNB3 ZNF512B
OPLAH PSMB10 GPR137B MAFB PPFIA1 IGHMBP2 SHTN1 TGFB1 P3H4 TWIST1 PSMA7 POLR1B NINJ2 RETREG2 PRRG1 CDC7 SPEN BAG6 MAP3K11 COL11A1 CTSA CGA TXLNA AKR7A3 DDHD2
SAFB2 FNBP1 BRCA1 THBS1 TRAPPC4 NTS BCAT2 PIN4 CTDSP1 PLEKHM1 NAT1 LRRFIP1 ANPEP MYH10 IGF1 UGT2B28 ZRSR2 MPHOSPH6 TPP2 BST2 MGRN1 PHTF2 EXOSC10 CNPY3
